Organism: Homo sapiens
Source: Harmonizome dataset CM4AI KOLF21J CRISPRi Gene Perturbation Atlas
Set type: gene perturbation
Association: gene-gene perturbation associations by differential expression of gene A following perturbation of gene B
Measurement: gene expression by RNA-seq

Increased expression (284):
OR2A5, GFRA3, PON1, IQCJ, DRICH1, ADTRP, CCL5, SHC2, LRRC55, MTTP, SLC22A13, GDNF, ASB12, ZEB2, PGAM4, LBHD1, SCARA5, SYCP2, ANGPT4, NRN1, CETN1, TMPRSS11D, ROBO4, ADGRE3, PTX3,
IL22RA1, DDIT4L, NFAM1, TUBB1, NPY5R, SLC37A2, SULT6B1, TNFSF9, LVRN, HIC1, GPAT2, NWD1, IL23A, BTBD16, FXYD3, CD22, RDH16, BFSP2, NCCRP1, ASPG, MFAP4, MFAP5, NPRL3, WASF1, FBLN7,
FAM221B, DRP2, C2orf80, CPB2, ACVRL1, HBZ, GLB1L, LOC124901872, SELE, ERVW-1, ST6GALNAC2, OPRM1, CXCL13, RD3, STX11, FMO1, FMO3, TBC1D32, SLC2A2, RSPH4A, SQOR, TLE7, LOC107986837, SPMIP3, NPIPA6,
ZNF593OS, H3C14, TMEM272, PEAK3, MEIOSIN, H1-8, CBY2, CHCT1, PPP1R2B, MUSTN1, PROC, ASB5, PDE1B, LEF1, RSPH14, IAPP, TFEC, ADGRG1, S1PR1, NXPE1, ZBTB16, ARL5C, ACOT1, IZUMO4, TBX6,
TBX4, IMPG2, SLC22A8, SYT15, ACE2, FGFBP2, ALG10B, SASH3, TACR2, SBSN, DLC1, CLDN22, FAM186A, EFHB, ASCL5, PLA2G4B, DCLK3, UGT2B15, FAM163A, KLF4, PRKDC, SLC6A17, CPA2, HSD17B8, POU2AF1,
ENTPD2, DRD3, DPRX, VNN2, MPZL2, CLEC7A, APOB, NACA2, ACOX2, SLA2, CLIC5, ZNF703, SPANXC, BTNL2, BTNL8, DRD2, PCDHGA2, SLC38A8, IFI35, TCAP, MOS, RIBC1, LOXHD1, ORM2, LDLRAD1,
NMBR, KLHL10, CNR2, CA5A, F13B, BAHCC1, SHISA8, IL1A, SIAH3, TEX12, ZNF596, NPIPB15, SMIM17, DLX3, OTOP2, CTSS, GOLGA8N, ABCA13, PPP1R3A, CDAN1, AHSG, POPDC2, GH2, CHRDL2, PXT1,
IL17C, FADS6, CYP3A43, DAND5, PADI4, TBC1D26, ZNF319, ZMYND12, HSPB2, TRIM7, POTEF, CD8B, A1CF, ASCL1, TMEM86B, IER5L, HELB, NACAD, THBS1, SZT2, ARFGEF2, NCKIPSD, USP39, CXCL12, ZNF236,
MAP1LC3B2, ZHX1, RAB3C, ALG6, SOBP, NEURL1, MCAM, SDF4, APAF1, ADORA2B, SRP72, PLEKHG3, SOX4, KRR1, CDKL4, CYP2C8, GDF6, GALNT10, RAB21, HS3ST1, ZNF24, H2BC21, TMEM196, DRC3, CHMP1A,
LRP10, UTP14A, TGFBRAP1, STC2, FKBP1A, PAQR8, CPEB3, EFTUD2, DPYSL4, ABCB5, SLC1A6, DUSP2, LINC02798, SLC2A4, ILDR2, TMEM175, ELAVL3, ZNF582, TLCD2, RGS20, ZBBX, SMC1B, COL11A2, LEP, KDF1,
ZMIZ2, TUG1, DYNC1I1, MZT2A, FRMD3, SLC7A8, PTCD1, ZDHHC18, BBS12, GINS4, AKAP13, INPPL1, SH3YL1, BCAM, CCDC191, FAM151B, IL1RAPL2, EEIG1, CATSPERE, SPCS2, GANC, NAA30, HS6ST3, ASNS, ACSF3,
CCHCR1, ANKRD49, SEZ6L2, TNFRSF8, FGF19, MMP21, PSEN1, ABCF3, PACRGL

Decreased expression (124):
- ALDH1L1 (aldehyde dehydrogenase 1 family member L1)
- CNTN2 (contactin 2)
- COL17A1 (collagen type XVII alpha 1 chain)
- SGCZ (sarcoglycan zeta)
- CACHD1 (cache domain containing 1)
- ST6GALNAC4 (ST6 N-acetylgalactosaminide alpha-2,6-sialyltransferase 4)
- TCIRG1 (T cell immune regulator 1, ATPase H+ transporting V0 subunit a3)
- STARD8 (StAR related lipid transfer domain containing 8)
- ADGRG3 (adhesion G protein-coupled receptor G3)
- CNKSR3 (CNKSR family member 3)
- KLB (klotho beta)
- NRG2 (neuregulin 2)
- RNF112 (ring finger protein 112)
- CH25H (cholesterol 25-hydroxylase)
- ENKUR (enkurin, TRPC channel interacting protein)
- PMP22 (peripheral myelin protein 22)
- ECE2 (endothelin converting enzyme 2)
- LTB (lymphotoxin beta)
- GGACT (gamma-glutamylamine cyclotransferase)
- FAM181B (family with sequence similarity 181 member B)
- BEAN1 (brain expressed associated with NEDD4 1)
- JRKL (JRK like)
- MYCT1 (MYC target 1)
- HPGD (15-hydroxyprostaglandin dehydrogenase)
- HRH4 (histamine receptor H4)
- TMEM225B (transmembrane protein 225B)
- CCDC196 (coiled-coil domain containing 196)
- ARRDC2 (arrestin domain containing 2)
- YJEFN3 (YjeF N-terminal domain containing 3)
- B3GNT9 (UDP-GlcNAc:betaGal beta-1,3-N-acetylglucosaminyltransferase 9)
- TTC21B (tetratricopeptide repeat domain 21B)
- COL9A2 (collagen type IX alpha 2 chain)
- RBM20 (RNA binding motif protein 20)
- FOSL2 (FOS like 2, AP-1 transcription factor subunit)
- SVOPL (SVOP like)
- ZFP28 (ZFP28 zinc finger protein)
- PRH1 (proline rich protein HaeIII subfamily 1)
- PHPT1 (phosphohistidine phosphatase 1)
- GRK5 (G protein-coupled receptor kinase 5)
- ZNF408 (zinc finger protein 408)
- GNG3 (G protein subunit gamma 3)
- ZNF177 (zinc finger protein 177)
- CDH24 (cadherin 24)
- SMPD2 (sphingomyelin phosphodiesterase 2)
- NETO2 (neuropilin and tolloid like 2)
- NUP133 (nucleoporin 133)
- CFAP20 (cilia and flagella associated protein 20)
- SELENOW (selenoprotein W)
- FAM107B (family with sequence similarity 107 member B)
- NBPF26 (NBPF member 26)
- SPIN2A (spindlin family member 2A)
- COQ6 (coenzyme Q6, monooxygenase)
- CACFD1 (calcium channel flower domain containing 1)
- YPEL3 (yippee like 3)
- TMTC4 (transmembrane O-mannosyltransferase targeting cadherins 4)
- AHCTF1 (AT-hook containing transcription factor 1)
- CARHSP1 (calcium regulated heat stable protein 1)
- MCUB (mitochondrial calcium uniporter dominant negative subunit beta)
- SEC61A1 (SEC61 translocon subunit alpha 1)
- LIX1L (limb and CNS expressed 1 like)
- CCL28 (C-C motif chemokine ligand 28)
- GRHL2 (grainyhead like transcription factor 2)
- APPL2 (adaptor protein, phosphotyrosine interacting with PH domain and leucine zipper 2)
- DYDC2 (DPY30 domain containing 2)
- ZNF689 (zinc finger protein 689)
- PABIR3 (PABIR family member 3)
- ZFAND6 (zinc finger AN1-type containing 6)
- SREBF1 (sterol regulatory element binding transcription factor 1)
- NME4 (NME/NM23 nucleoside diphosphate kinase 4)
- NFKBIB (NFKB inhibitor beta)
- NBPF9 (NBPF member 9)
- E2F2 (E2F transcription factor 2)
- STAM2 (signal transducing adaptor molecule 2)
- SCN1A (sodium voltage-gated channel alpha subunit 1)
- ATP4A (ATPase H+/K+ transporting subunit alpha)
- MSRB1 (methionine sulfoxide reductase B1)
- RAC1 (Rac family small GTPase 1)
- TRAPPC14 (trafficking protein particle complex subunit 14)
- ADGRB1 (adhesion G protein-coupled receptor B1)
- C5 (complement C5)
- SPDYE12 (speedy/RINGO cell cycle regulator family member E12)
- G6PC3 (glucose-6-phosphatase catalytic subunit 3)
- C9orf85 (chromosome 9 open reading frame 85)
- SIRT2 (sirtuin 2)
- MINK1 (misshapen like kinase 1)
- SNX14 (sorting nexin 14)
- CENPF (centromere protein F)
- ZBTB7B (zinc finger and BTB domain containing 7B)
- H4C6 (H4 clustered histone 6)
- KLHDC2 (kelch domain containing 2)
- ZNF714 (zinc finger protein 714)
- DEK (DEK proto-oncogene)
- FAM204A (family with sequence similarity 204 member A)
- STIM2 (stromal interaction molecule 2)
- PNRC2 (proline rich nuclear receptor coactivator 2)
- LCMT1 (leucine carboxyl methyltransferase 1)
- SLC2A4RG (SLC2A4 regulator)
- ASAP1 (ArfGAP with SH3 domain, ankyrin repeat and PH domain 1)
- ZNF615 (zinc finger protein 615)
- TMBIM1 (transmembrane BAX inhibitor motif containing 1)
- TMEM232 (transmembrane protein 232)
- FAM81A (family with sequence similarity 81 member A)
- OTUD1 (OTU deubiquitinase 1)
- FAM171A1 (family with sequence similarity 171 member A1)
- ANGEL2 (angel homolog 2)
- IFNGR1 (interferon gamma receptor 1)
- STX10 (syntaxin 10)
- EPHX1 (epoxide hydrolase 1)
- CHMP3 (charged multivesicular body protein 3)
- MORN3 (MORN repeat containing 3)
- TMCC1 (transmembrane and coiled-coil domain family 1)
- PMPCA (peptidase, mitochondrial processing subunit alpha)
- NTN1 (netrin 1)
- RASGRP1 (RAS guanyl releasing protein 1)
- GORASP2 (golgi reassembly stacking protein 2)
- COX7A2L (cytochrome c oxidase subunit 7A2 like)
- CBX1 (chromobox 1)
- COX7C (cytochrome c oxidase subunit 7C)
- LAMA3 (laminin subunit alpha 3)
- GRPEL2 (GrpE like 2, mitochondrial)
- TMEM254 (transmembrane protein 254)
- YARS2 (tyrosyl-tRNA synthetase 2)
- ZNF549 (zinc finger protein 549)
- INCENP (inner centromere protein)

Gene set: PRAF2
PRA1 domain family, member 2.  (NCBI Entrez Gene Database, 11230)
